Organism: Homo sapiens
Source: Enrichr library HDSigDB Human 2021
Set type: gene signatures collected for Huntington's disease research
Resource: https://www.hdinhd.org/

Genes (905):
CTSB, IRX4, CLIC6, C4B_2, GAB1, CCL23, CASK, VASN, SUPV3L1, SOAT1, TK1, SH3BP2, PLAC8, COL5A1, IGF2, AIF1, NCKAP1L, DEXI, SGCA, CD274, ECM1, GRSF1, SPRR1A, OSMR, PIP4K2A,
VKORC1, SLC25A26, TMEM176A, KLHL31, NFE2, P2RY6, MLLT11, BHLHE40, DGCR6L, DGAT2, PDK2, ANXA3, IQCJ-SCHIP1, SPG21, TUBA1B, PLEK, TARS3, TCEA3, LYZ, MDH2, KLHL6, FCGR2A, COQ7, LYNX1-SLURP2, IFNGR2,
LUM, RSL24D1, ADGRE1, MSRB2, SLC12A7, ALPL, PLPBP, OGDHL, KCNV2, PRELP, SEC61B, GLTP, COQ6, PANK1, CLU, CD82, NUPR1, BOLA2B, REG3A, AXL, DPYSL4, ARPC5, FSTL1, SLC47A2, ART5,
CFP, GOLM1, TSPAN32, PIK3IP1, DTYMK, UHRF1, GAS6, MYOM1, TMEM150A, SLC25A12, KLHDC1, EDNRB, TMEM50B, IGF2BP2, RAB3A, ASAH1, CYCS, LPXN, RDM1, UQCC1, FOLR2, CLUH, FLVCR2, CDCA3, ABHD5,
MTFP1, CEP112, MYO18A, EEF1A1, SNCG, KCNIP2, RXRG, HGSNAT, IGSF1, TANGO2, H2AC4, LGMN, ACSS1, ATP1B3, TMEM38A, C1QTNF4, CXCL3, COX8A, FAHD2A, ARSB, MRPL4, NDUFAF1, NUTF2, MCM4, SRXN1,
TYMS, FAM131A, IVD, SLC25A37, ALOX5AP, ARHGAP45, SDCBP, LPAR1, HK3, NDUFS2, NIPSNAP2, ASPH, IFT81, LTO1, CDR2, CIB1, TXLNB, ABCA7, RASSF3, HSPD1, ENTPD4, YWHAZ, OXLD1, EMP1, PLEKHF1,
INPP5A, BICC1, TSNAX, CETN3, SIRPG, IGFBP4, AHSP, CTF1, MYBPC2, PLIN5, SRD5A3, MNS1, ARL11, EIF1AX, TIMP1, NUSAP1, CYB561, AKR7A3, CAPG, AKR7L, STX4, PTBP1, CD68, WIPF1, TMEM218,
CES2, NUDT8, SHC1, IFITM1, GASK1B, VLDLR, IDH3A, PSME1, MMP10, P2RY13, FXYD6, FXYD6P3, RIC8B, MRRF, SIRT2, GMFG, COA5, ASB10, FBXL22, LMNA, TMSB4X, PRELID1, PLAAT1, SERPINB6, ALPK3,
UBAP2L, NDRG2, TMEM63B, SNX10, BOLA2, RNF5, PROS1, MFAP5, F2R, ACADS, RAP1BL, FBLN2, EVI2A, SLC40A1, CCL8, DHDH, RHOT2, COL6A2, AKAP7, CXCL1, SCARF2, APOD, TMEM70, LDB3, SPIC,
CDC34, MS4A7, CAMTA2, LMTK2, PINK1, SLC22A5, SERPINF1, LY86, GP1BB, SPRYD4, NDUFA8, SCHIP1, RRAS, SYNGR2, GRB14, ARHGAP30, SSR4, FMC1, SH3BGRL3, S100A13, RBMS3, DPYSL3, MRPS27, MFSD1, PCOLCE,
BMP1, CYBA, NCF4, ICAM1, IGF1, PTN, DHRS4L1, TMEM117, PNP, DOC2GP, FPGT-TNNI3K, ARL6IP1, REG3G, CTNNAL1, TUBA1A, MMP3, PLIN4, CPXM1, KY, RNASE4, TTN, SMTN, CH25H, ROM1, NECAP2,
RAP1B, UCK2, CCL7, LDHD, GATB, TMEM43, MCF2L, ADPRHL1, BTK, GNB3, TMEM223, GPT, ST6GAL1, CD52, DELE1, CCL3, LGALS3BP, ATPAF2, DTNA, SLC47A1, LOXL1, LRRC20, OXCT1, SMYD1, SMIM41,
CDT1, ENDOD1, SLC4A3, TYROBP, SLC1A3, TUBB, ITGB6, AK4P3, MOV10L1, TUBB2A, EGFR, SLA, KCNK3, FCN2, DYNLL1, PAMR1, RETSAT, PSMA3, LRRC14B, TFPI, TMSB10, PEBP1, MLXIPL, FCN1, FCMR,
FCGR3A, SLC11A1, ALG5, CCN4, LSP1, POLR2J2, FOS, ARHGDIB, WHRN, MEOX1, SNX4, CDH13, KIF22, GRN, SEC61G, TGOLN2, LCP1, PPP1R15A, NFKBIZ, ADAMTS2, ASB2, SFRP2, MYZAP, H2AC7, ABCF2,
PTGR2, TIMM21, AVEN, UNC93B1, GYG1, FNDC5, LTF, KMT5A, PCYT1A, MMP14, CDCA7, LMF1, BIRC5, NUDT5, PTP4A3, SCN4B, RCAN2, TRIQK, COX6A1, MYL6, SARAF, TIMP2, MMAB, CEP85, HCN2,
FAM234A, FBP2, SCAMP5, DLST, SRM, SLC25A11, APIP, CCL4L2, AP2B1, SRSF6, CTSZ, NDUFA6, RPS26P11, DRC8, MTCH2, CXCL16, SCGB3A1, LYNX1, MRPL55, OXNAD1, MPV17, AUP1, C1QB, MCRIP2, CD300LG,
APBB1, APOE, HSP90AB3P, DCAKD, RTN2, TECR, ADSS1, SLC4A1, SPARC, MACROD1, KLHL38, OPLAH, PGM5, COL16A1, FAM76A, ALDH1A1, LRP12, PPP3CC, SCARA3, TEF, ATP6AP2, EPHX2, POLR2J3, PYGM, GMPR,
FXN, SLC7A5, CHPT1, SCUBE2, PEX6, NAPRT, ALDH3B1, ABCF2-H2BK1, COL14A1, SOCS3, H2BC13, CA2, ITGBL1, ABCF1, KANK3, GPX1, NHLRC1, TCF21, MRPS25, PHLDA3, TRAP1, FMC1-LUC7L2, SELENOP, ABHD18, MS4A6A,
KLF9, PABPC4, SLC25A42, RBM3, CASP1, AS3MT, CCL15, CKM, TUBB2B, RAB7B, SPHK1, ARMCX3, RAB11FIP3, ARL6, HMGN3, AKR1B15, RRM1, COL4A2, CXCL2, EGR1, GSTK1, TCIM, RHOBTB2, STAB1, EMP3,
PHTF2, CRYAB, GYPB, RBM38, MCM5, SMIM29, MYOT, MREG, ECHDC2, MPP1, DPP7, TGFBR2, BGN, POLR2M, RAB8B, VIM, MS4A6E, PANX1, ACSL5, NDUFB7, ANXA5, LHFPL2, LMNB1, CCN5, ENTPD5,
PACSIN3, TXNDC5, CLEC4D, ANK1, PF4V1, CORO6, EGLN1, PPIF, ZDHHC7, VEGFD, ADI1, E2F2, CAVIN4, PLEKHO2, CCL4, H2BC5, CACNA2D1, ASNS, HMOX1, SAMD14, CDC20, CTSE, TGFBR1, SAT1, CD44,
ZYX, DPY30, PACRG, GUCD1, MMP23B, FAM111A, MFGE8, CLEC6A, ROMO1, CA13, MIF4GD, FCGR2B, MCM6, C4A, PON2, TMEM141, FEN1, CD300LD, MFAP4, SRL, FGF13, AK4, SCGB3A2, CCDC117, NOP58,
TREM2, C4B, ACTB, BZW2, STRADB, STRIP2, FASTK, PRXL2B, TMEM100, NNMT, GPNMB, CMTM8, CCNB1, GLRX, LITAF, TIPIN, GNA12, MYBPC3, PDP2, TMOD4, SGCG, GPX7, SASH3, CIBAR1, GLIPR2,
CDC42SE1, SYTL2, TNNT1, KHDRBS3, LIMS2, ANXA2P2, CBR3, LHFPL6, ACVR2B, TNNI3K, GYPA, MAVS, GADD45G, RPL3L, SH3RF2, GPR22, LAT2, C1QA, SPRR1B, SELENOF, RAN, H2AC12, FCGR2C, OLFML1, RPS26,
DGCR6, FOLR3, ACADM, EEF1A1P5, TIMMDC1, HSP90AB1, ACSL1, CARHSP1, RPS6KA1, RMND1, PXMP2, PMP22, ANXA2, GRHPR, PRKCB, CTSK, RSAD2, SIRPA, TMEM143, CPT1B, PBK, NDUFB6, DHRS4L2, SPAG5, BPIFA1,
SRPX2, AKAP1, EEF1A2, AKR1B10, RAP1GAP2, ACY3, TTC19, CD53, LIG1, THA1P, RAB5A, DLAT, DHRS4, BPIFB1, RGS10, BCKDHA, FLNA, FXYD1, NPPB, SH3KBP1, MRC1, RDH14, CSTB, GNPAT, CYP1B1,
GPSM1, MYO1F, H2AC8, DHRS7B, E2F6, PRDX4, GHR, NMRAL1, TLR7, TNXB, SLC25A20, SERPINA3, ARPC1B, ARRDC4, NME1, CD84, CMTM3, CCL3L3, SPRYD7, EMB, GCOM1, LMAN2L, ATP6V1H, KLF1, MAN2B1,
PCCA, MED16, NAA35, CYBC1, SRRM2, TBC1D10C, GNPTG, CMTM7, NACC2, PTPN6, AKR7A2, THY1, ANLN, LSMEM1, HJV, RARB, LGALS3, CCN2, ACSS2, RSPH1, AHRR, DAG1, TNXA, COTL1, SUCLG2,
TMED4, TSC22D1, GCHFR, RAB15, RELN, EIF4A2, ALDH4A1, CCL18, SLC25A47, FCGR3B, WNK2, DBT, PAOX, LY9, INSR, PFKM, SFTPD, RNF114, SERPING1, FXYD5, GYPE, TMEM119, VAT1, FAM114A1, POLR2J,
SLC48A1, IPO13, ETFDH, TMEM176B, ARF3, H1-2, SHISA5, KLHL24, NQO1, PTGES3L, RAB5C, IGFBP7, RSPH3, CCL21, SLC66A3, WIPI1, TPM4, LOX, MSN, AQP1, ALDH3B2, LRTM1, MKKS, LXN, REXO2,
PGAP2, NME5, UAP1L1, GNG2, AIFM1, SRPX, CACNB2, MRM3, ARL8A, IFITM2, PRC1, GCLM, VCAM1, CCL3L1, JUNB, PLIN3, CD300LF, MAGED2, MEDAG, MMP2, CORO1A, TUBB6, SPTB, NRAP, BBLN,
ACAA2, WFDC2, CISD1, TUBA4A, MAGIX, OPTN, RAB32, MXRA8, ZNF428, SNRK, COL3A1, PTGIS, SPTBN1, FGFBP3, TMEM82, ACER3, ABCC9, SERP1, SIRPB1, MOB3A, ESRRB, DAB2, SLC22A1, TRIM10, GDF15,
NRROS, P2RY1, MAP1LC3A, HVCN1, ACAD8, GUK1, COL6A1, PPM1K, SNAI3, SRI, TRIM54, TLR2, GZMM, GCDH, BLVRB, LRRC10, LCN2, NUBP1, AHNAK2, IFITM3, CCL4L1, POLDIP2, TBXAS1, RAPGEF4, PF4,
TSPO, PPIC, YIPF7, PPA2, TOP2A, OGDH, C1QC, FASTKD1, FKBP4, SRPK3, LRRC39, CERCAM, PCCB, CPEB3, RHOC, DCT, EFEMP2, COL1A2, RCSD1, MGST1, WAS, LGALS4, IFI30, S100A11, FLT1,
SLC41A3, CRYBA4, PFKL, PRDX5, MYLK3, CDK1, BIN1, CSF1R, SH3BGRL, CYFIP2, CCL2, TCIRG1, HRC, TTLL1, TMC7, SETD3, LYSMD4, FOXRED1, MFAP2, PERM1, HEXB, INPP5E, TMA16, NHP2, SYNJ2BP,
THBS2, RILP, FERMT3, PRCP, CMSS1, EIF4A1, CENPL, DCUN1D2, PON3, DYNLRB2, KEL, ANO10, VSIG4, SVEP1, KCNAB2, FAHD2B, L2HGDH, GNB1, PLA2G15, NIBAN2, EIF1AY, TUFM, SLC38A5, PLD4, ULK2,
CRCT1, ABCB8, COG6, OLFML3, CCSER2

Gene list: Genes Changed In The Heart Of Dox Treated FRDAkd Vs WT Mice At 12 Wk GSE98790
Study: GSE98790
